Co-Administration Propionate Protocatechuic Dha-Specific GSE147718 1
Homo sapiens, Enrichr library RNAseq Automatic GEO Signatures Human

Study: GSE147718
Set type: genes differentially expressed between conditions of a GEO RNA-seq study

Up-regulated or higher (250):
AARSD1, ABCB6, ABCC3, ABHD5, ACADVL, ACBD6, ADAT2, AKR1B10, AKR1B15, ALKBH2, ANAPC2, ANKRD18B, AP000350.10, ARPC5L, ATAD3B, ATRIP, AURKAIP1, BOP1, BRMS1, C12orf43, C1orf159, C4B, CA5BP1, CAPN10, CAPZA2,
CASP6, CCDC12, CCND3, CCR4, CENPH, CENPM, CENPS-CORT, CENPT, CERS4, CERT1, CH507-9B2.1, CH507-9B2.5, CHCHD10, CHLSN, CHMP2B, CHTF18, CHURC1, CISD2, CLCN2, CLDN4, CLUL1, CMSS1, COL16A1, COMMD4, COPS9,
COQ3, CPLX2, CPT1A, CREB3L3, CRELD2, CTD-3074O7.11, CTU2, CUTC, CXXC1, CYP20A1, DCUN1D5, DDX55, DNAJC17, DPM1, DSCC1, DTYMK, DUS1L, DYRK3, E4F1, ECM1, EED, EIF2B3, EIF3CL, EIF4A1P4, ENKD1,
ENTR1, ETFBKMT, EXOSC5, FABP2, FAM174C, FAM20C, FAM43B, FBXO2, FBXW9, FDXR, FLAD1, FLRT1, FMC1, GCLC, GCLM, GEMIN7, GGCT, GNPDA1, GPC4, GPX1, GSTA1, HCG4P5, HNRNPA0, HRAS, IKBKG,
IKZF3, ILKAP, IQCE, ITGB8, ITPA, ITPKA, KRI1, LMO4, LRFN4, LRRC45, MAD2L2, MCUB, MED18, MIS18A, MOB4, MRPL4, MRPL41, MRPS12, MRPS24, MT1E, MT1F, MT1G, MT1X, MT2A, MYCBP,
NAA20, NAAA, NAE1, NAXE, NBPF25P, NDUFA9, NDUFAB1, NDUFB7, NDUFC2, NDUFS6, NHP2, NOC4L, NOTUM, NR2C2AP, NSUN5, NTMT1, NUDT9, OSGEP, OSGIN1, OXCT2, P2RX5-TAX1BP3, PAFAH1B3, PCDH9, PCLAF, PCNA,
PDF, PES1, PHF5A, PHLDA3, PIH1D2, PITHD1, PITX1, PKIB, PLPP1, PMPCA, PNO1, POLR3G, POLR3H, PPEF2, PPT2-EGFL8, PRMT3, PRR5, PSMB10, PTCD1, PTGR1, PUSL1, PYROXD1, RAB12, RAC3, RAD51C,
RCHY1, RELL2, RHBDD3, RIOX2, RP1-152L7.5, RP1-241P17.4, RP11-1280N14.3, RP11-443P15.2, RP11-619A10.1, RP11-977G19.10, RP4-756H11.5, RPS15, RRS1, RSBN1L, RTN4IP1, RTN4RL2, RUMY2, SCRIB, SGMS1, SH2B2, SH2D3A, SHLD2P1, SLBP, SLC25A20, SLC25A39,
SLC2A8, SLC67A1, SLC67A1-AS, SLFNL1, SNRNP25, SOX18, SPCS2, SQSTM1, SRSF3, SRXN1, ST3GAL4, STEEP1, STK33, STON2, STRA13, STUB1, TBX2, TBX4, TEDC2, TEN1-CDK3, THAP3, THOP1, TIMM29, TMEM147, TMEM177,
TMEM205, TMEM67, TNK1, TRABD, TRIM32, TRMU, UCHL3, UNKL, USHBP1, UTP15, VMA21, VPS26A, VRK1, WDR46, XAB2, YPEL1, ZHX1-C8orf76, ZNF20, ZNF205, ZNF324B, ZNF563, ZNF593, ZNF771, ZNF777, ZUP1

Down-regulated or lower (250):
KMT2E ZFYVE1 HMGCR ABHD14A-ACY1 ZNF625-ZNF20 PDE4D HOXD1 AZIN2 SLCO4C1 MVK KDM7A RP11-274B21.2 MAPK6 DENND1C BRSK2 DNAJC6 HIVEP2 CTC-435M10.3 NUAK1 DEPP1 CYP19A1 RP11-244H3.4 OSBP DHCR24 TVP23C-CDRT4
ABAT ATXN7L1 FILIP1L CGNL1 CTB-134H23.3 GCC2 CYP51A1 IBTK PTPRH IGF2 CTTNBP2NL SQLE MID1IP1 HMGCS1 BIVM-ERCC5 USP35 DHRS3 LDLR KCNJ10 KATNAL1 STARD4 NPC1L1 DST RP11-166B2.1 ERV3-1
SORT1 MPP7 CCDC9B TET2 TJP1 MAGI2 INPP5J SLC39A10 IL1RN URGCP-MRPS24 NBPF14 SERPIND1 FST SHANK2 DYNC2I1 SYNJ2 C1QTNF3-AMACR FOXO1 F5 AC018463.5 USP32 UTRN AASS C1orf116 MON2
TUBA1A HID1 LPIN1 HAP1 PCSK9 SLC38A11 BHLHE40 WSCD1 LOXL4 SLC41A3 FAXDC2 GTF2H2B TLE4 SPRED2 NPPA RLF TMEM39A RP11-163E9.2 CCDC186 WWC2 RP11-407N17.3 SMIM11 IDI1 LRRC37A17P PTPN21
SCART1 TRIO PCDHGB2 DPYSL2 C1orf50 CLTCL1 CP TDRKH SEC31A TSPAN7 TAB3 SREBF1 MSMO1 RP11-228M15.1 ZNF292 SPEN FADS2 IL11 NSDHL ACAT2 GRAMD4P3 CHD2 NPC1 RAB5B SPAG9
ABTB3 ENPP1 TBC1D17 MYO18A TIMM10B NDST2 FRY PPM1H TAF2 MAB21L3 TNFRSF10D GTF2IP12 FRYL FADS1 ZIC5 ENTPD7 GOLGA5 SYP SC5D RP11-404G16.2 HSD17B7 ENC1 RNF19A BLTP1 WASH5P
PHF8 SPDYE6 FAM110C LPCAT3 PLCD4 P2RX4 ACSL3 MATCAP2 PLPPR1 SLC50A1 GOLGA6L5P PLD1 PDGFRB ACACA PCK1 MTMR4 STXBP1 NBPF19 USP32P2 LUZP1 RNF169 FZD4 COLGALT2 PHF12 ZNF658
GGCX TCP11L2 DSP BBX PNPLA3 IGFBP1 ASAP2 G6PC1 SNX33 ESCO1 PNPLA8 HSD17B7P2 KMT2C PPP1R3C SRGAP2 SLC44A3 ZNF608 L3MBTL4 P2RY8 SYVN1 AL022067.1 CCDC68 SBF2 AC068533.7 PPP2R2C
BBS1 GNE HIVEP1 FDFT1 ZBED6 KSR1 HEATR6 ALS2 SORL1 PANK3 PRKAB1 INPP5F FOXN3 TP53INP2 ATP11A PJA2 TRAM2 XKR9 CPEB3 CARMIL1 ERBB3 ACSS2 RP11-274B21.1 ARRDC3 EIF1AD
YPEL2 TMEM135 SMPDL3A LSS BRWD3 CLCN6 TTLL5 SLC25A23 ACSL4 CHD6 FDPS EIF3FP3 RALGAPA1 DNAAF9 OPTN FAM13A ELOVL6 KDM3A SREBF2 BMAL1 FLNB IL21R HELZ SCD ACLY
